Gene set: sulfadimethoxine-2578
Species: Homo sapiens
Database: Harmonizome dataset CMAP Signatures of Differentially Expressed Genes for Small Molecules
Set type: small molecule perturbation
Association: gene-small molecule associations by differential expression of gene following small molecule perturbation
Measurement: gene expression by microarray

Increased expression (100):
A4GALT, ABL2, ALDH1L1, AMIGO2, ANKLE2, ARHGAP1, ARHGEF9, ASAP3, ASGR2, ATP2A3, BCAS4, BGLAP, BMP6, CACNB4, CD84, CDC25C, CDK13, CDS2, CEP250, CLDN11, CMAHP, COL4A3, CRY2, CTAGE9, DNAJB12,
DNASE2, DNMBP, EFNA5, EMID1, EPB41L1, FABP3, FAM86C1P, FBXO22, FGL1, GALC, GOSR2, GPR162, H2BC4, H4C1, HIF1AN, HOPX, HOXA10, HS3ST1, IDS, INPP4A, KLHL20, LARP7, LPAR1, LZTS3, MACF1,
MED25, MORN1, MR1, NFKBIB, NR4A2, NUMA1, NUP88, OBSCN, OMG, PADI2, PCGF2, PDE4D, PDZK1, PHF20L1, PODNL1, PSD3, RBFOX2, RECQL5, RGS10, RGS13, RHOH, RTEL1, RUNX1, SEC63, SLC35F6,
SLITRK5, SMAD5, SNX13, SPATA2L, STAG3L4, TBC1D30, TCL6, TFDP2, TFR2, THRA, TMOD1, TMT1A, TNFRSF12A, TP53TG1, TRIM62, USP6NL, UTP14A, YLPM1, ZBTB20, ZFHX4, ZNF215, ZNF235, ZNF500, ZNF614, ZNF778

Decreased expression (96):
PAIP2B, ADGB, CHML, MAP3K1, PTGIR, ENO3, VWA1, LIMD2, CDHR2, ZNF280A, STMN4, USP27X, BHLHE41, SIPA1L3, TAS2R1, FKBP9, SLC12A9, MSC, MTNAP1, IFIT2, SOX12, EEIG1, ERMAP, FAM13C, LRRC49,
MBNL3, MAP3K8, PMP22, FCGRT, FAM184A, FOXD2, GTF2H4, CYP7B1, UNC119, MC1R, PLA2G1B, SALL2, KANSL1L, TPM3, FGF6, RHBDF1, RAB11FIP5, CFAP69, REPS2, OCEL1, PKD1L1-AS1, STK16, CNKSR2, PADI1, RAC3,
IL1RAPL2, ARRB1, LRP5, FURIN, SPEF1, IFNA17, GNG3, TBC1D19, SCUBE3, SLC5A5, ADGRD2, CRYGC, CLIP2, SLC44A1, PKIG, FBXO40, ADAM23, AP5S1, FAM50B, LINC02249, EDAR, AIM2, IRF2BP1, PRO2964, NRAP,
FAM204A, CASP5, TMC5, ATP13A2, LAX1, PBOV1, SCAMP5, LOXL3, OVGP1, GSN-AS1, NCKAP1L, MTSS2, TAF15, FLT4, FGF23, PMEL, EXD3, NPM3, SULT1B1, E2F2, IGKV3-20
